Organism: Homo sapiens
Source: Harmonizome dataset CM4AI KOLF21J CRISPRi Gene Perturbation Atlas
Set type: gene perturbation
Association: gene-gene perturbation associations by differential expression of gene A following perturbation of gene B
Measurement: gene expression by RNA-seq

Increased expression (203):
ZNF843, KCNK15, STX11, HTR1B, MMP28, LRRC32, CPA2, GTSF1, FPR3, CAPN11, LRRC31, ISL1, BHLHE40, P2RY8, CD19, CSPG4, KLK6, NXPH4, SLA2, CHST5, LKAAEAR1, KLLN, LRTM3, PSMD9, MYBPC1,
PCDHB6, TMEM191B, MAGEA3, SPINK6, PKP1, DCAF4L1, THAP2, GLUD2, UCP1, PRL, NEU4, TRPC5OS, SPACA3, MRC1, SP6, CSNK2A3, PRR27, LVRN, SLC22A7, ATOH7, ATOH8, PBOV1, ADAD2, NOTUM, SLC28A3,
ERP44, KCNE4, PRSS36, NUDT18, DNAH2, FAM90A26, SCEL, MYH6, RCVRN, AMY1A, CLEC6A, NDP, TIMD4, VCX3A, LINGO1, CLXN, PNMA6F, EXOC1L, MAP3K4-AS1, MEIOSIN, H2BW1, ELOA2, ERFE, VXN, DERPC,
TACR2, PIWIL1, SLC22A14, P2RY6, TMPRSS11F, HRH1, LILRA6, SLC6A4, SLC6A2, CDH5, FPR2, PCDHA2, MIP, SCRT1, LRIT3, IL31RA, OR6C1, TNFRSF19, TUBA3D, DMP1, CHRND, LRRC24, ZSCAN4, OXGR1, EDN1,
EXTL1, KCNF1, TREH, CGB7, TMBIM1, ENTPD8, PCDHGB1, PRRX1, C5AR2, RUFY4, FOSB, KCNC2, CPO, APOD, DUSP26, PCDHGA3, APBB1IP, MOS, OR52N1, FAIM2, GPR157, HPGDS, SMPD3, SLC17A3, RIIAD1,
CA5A, NT5C1B, LMOD3, VWA7, P2RX2, FBXO47, KCNK9, ANTXRL, NT5DC4, FCRLB, SLITRK6, VEGFC, AZU1, SPDEF, TEX38, ACADL, SLC34A2, DBH, GHRH, NPC1L1, CCDC167, GRAPL, ICAM4, FUT5, FGF10,
BIN2, OR51I2, GREM1, GALNT15, SHBG, DUOXA1, MSLN, PDCD5, PDE7B, UCMA, AKR7A3, SLC4A3, UGT1A8, ZNF57, KRTAP13-4, ADAMTS20, UBE2V2, USP50, ZNF593, RAPGEF1, PCMT1, TRHR, PNISR, SUSD2, SNRPA1,
ADD3, SDHA, CTXN1, CCDC149, SCAND3, DCAKD, ANKRD6, CC2D2B, KCNIP1, IGFLR1, ZFAND6, EMC9, ZFYVE16, RBBP5, SP1, ATP5MF, SPDYA, LHX4, TECPR1, GYPE, DRC3, NAP1L4, CDA, ATP12A, PXYLP1,
CALR, DCAF11, HSCB

Decreased expression (103):
- ADAM21 (ADAM metallopeptidase domain 21)
- VWC2L (von Willebrand factor C domain containing 2 like)
- BMP6 (bone morphogenetic protein 6)
- SPACDR (sperm acrosome developmental regulator)
- CYGB (cytoglobin)
- DDX4 (DEAD-box helicase 4)
- PCDHB5 (protocadherin beta 5)
- ABCA12 (ATP binding cassette subfamily A member 12)
- CALML6 (calmodulin like 6)
- MUC1 (mucin 1, cell surface associated)
- VIL1 (villin 1)
- ANKRD42-DT (ANKRD42 divergent transcript)
- MBOAT1 (membrane bound glycerophospholipid O-acyltransferase 1)
- SERPINE1 (serpin family E member 1)
- TIMM10B (translocase of inner mitochondrial membrane 10B)
- C10orf90 (chromosome 10 open reading frame 90)
- THSD1 (thrombospondin type 1 domain containing 1)
- DCST2 (DC-STAMP domain containing 2)
- KCNJ8 (potassium inwardly rectifying channel subfamily J member 8)
- CDCP2 (CUB domain containing protein 2)
- NOD2 (nucleotide binding oligomerization domain containing 2)
- SMARCD2 (SWI/SNF related BAF chromatin remodeling complex subunit D2)
- CACNB1 (calcium voltage-gated channel auxiliary subunit beta 1)
- PRDM1 (PR/SET domain 1)
- GAB3 (GRB2 associated binding protein 3)
- RAB40A (RAB40A, member RAS oncogene family)
- S1PR1 (sphingosine-1-phosphate receptor 1)
- PTPN21 (protein tyrosine phosphatase non-receptor type 21)
- MESP1 (mesoderm posterior bHLH transcription factor 1)
- RAB36 (RAB36, member RAS oncogene family)
- PPIC (peptidylprolyl isomerase C)
- BCAN (brevican)
- LYPD5 (LY6/PLAUR domain containing 5)
- SKIC3 (SKI3 subunit of superkiller complex)
- TAGLN (transgelin)
- PCDHA13 (protocadherin alpha 13)
- LRRK2 (leucine rich repeat kinase 2)
- PCDH12 (protocadherin 12)
- ENPP4 (ectonucleotide pyrophosphatase/phosphodiesterase 4)
- CLRN1 (clarin 1)
- SLC14A2 (solute carrier family 14 member 2)
- GCOM1 (GCOM1, MYZAP-POLR2M combined locus)
- ACOT6 (acyl-CoA thioesterase 6)
- CYS1 (cystin 1)
- IFIT5 (interferon induced protein with tetratricopeptide repeats 5)
- IL1A (interleukin 1 alpha)
- ULBP3 (UL16 binding protein 3)
- DEUP1 (deuterosome assembly protein 1)
- SAXO4 (stabilizer of axonemal microtubules 4)
- USPL1 (ubiquitin specific peptidase like 1)
- NLK (nemo like kinase)
- DNAI4 (dynein axonemal intermediate chain 4)
- WLS (Wnt ligand secretion mediator)
- EXOC3 (exocyst complex component 3)
- CTSK (cathepsin K)
- PCDHB3 (protocadherin beta 3)
- DCTN1 (dynactin subunit 1)
- FCRL5 (Fc receptor like 5)
- IQCC (IQ motif containing C)
- RAMP3 (receptor activity modifying protein 3)
- SEC14L4 (SEC14 like lipid binding 4)
- H3C11 (H3 clustered histone 11)
- ALG14 (ALG14 UDP-N-acetylglucosaminyltransferase subunit)
- PSMA3 (proteasome 20S subunit alpha 3)
- STAMBP (STAM binding protein)
- AP3S1 (adaptor related protein complex 3 subunit sigma 1)
- ARHGAP17 (Rho GTPase activating protein 17)
- GMDS (GDP-mannose 4,6-dehydratase)
- KATNAL1 (katanin catalytic subunit A1 like 1)
- NUP210L (nucleoporin 210 like)
- SUGCT (succinyl-CoA:glutarate-CoA transferase)
- CDH12 (cadherin 12)
- FUBP3 (far upstream element binding protein 3)
- INHBE (inhibin subunit beta E)
- C6orf163 (chromosome 6 open reading frame 163)
- CNDP1 (carnosine dipeptidase 1)
- ZNF599 (zinc finger protein 599)
- TAP1 (transporter 1, ATP binding cassette subfamily B member)
- ARL5A (ARF like GTPase 5A)
- SFMBT2 (Scm like with four mbt domains 2)
- ELK4 (ETS transcription factor ELK4)
- ZNF488 (zinc finger protein 488)
- MICU2 (mitochondrial calcium uptake 2)
- PHF12 (PHD finger protein 12)
- ZFP37 (ZFP37 zinc finger protein)
- CYTIP (cytohesin 1 interacting protein)
- PPP1R13B (protein phosphatase 1 regulatory subunit 13B)
- EPC1 (enhancer of polycomb 1)
- ATP13A2 (ATPase cation transporting 13A2)
- TSC22D3 (TSC22 domain family member 3)
- SLC39A7 (solute carrier family 39 member 7)
- BMAL1 (basic helix-loop-helix ARNT like 1)
- NLRX1 (NLR family member X1)
- IGFBP6 (insulin like growth factor binding protein 6)
- PLK4 (polo like kinase 4)
- GABPB2 (GA binding protein transcription factor subunit beta 2)
- HMGXB3 (HMG-box containing 3)
- FAM124A (family with sequence similarity 124 member A)
- AKAP9 (A-kinase anchoring protein 9)
- CDCP1 (CUB domain containing protein 1)
- NUTM2E (NUT family member 2E)
- ZNF613 (zinc finger protein 613)
- SRFBP1 (serum response factor binding protein 1)

Set: LIPE
lipase, hormone-sensitive. The protein encoded by this gene has a long and a short form, generated by use of alternative translational start codons. The long form is expressed in steroidogenic tissues such as testis, where it converts cholesteryl esters to free cholesterol for steroid hormone production. The short form is expressed in adipose tissue, among others, where it hydrolyzes stored triglycerides to free fatty acids. [provided by RefSeq, Jul 2008] (NCBI Entrez Gene Database, 3991)
